Tulobuterol
Homo sapiens, Enrichr library LINCS L1000 Chem Pert Consensus Sigs

Set type: genes differentially expressed after treatment with a drug or compound
Resource: https://maayanlab.cloud/sigcom-lincs/#/Download

Up-regulated or higher (245):
SLC25A6, ETNK1, MPPED2, WFDC2, MAP3K5, STIMATE, SMC2, MGLL, CLCN3, SERPINB5, KDM5A, CRYBG1, PER2, DNAJB12, GAS1, TLE4, HMGB2, CTSB, IRF2, GCH1, MTCL1, GABARAPL1, CFB, PYGB, CANT1,
GPSM2, EPHA2, ATP9A, PRSS16, DAPK1, COBL, NUSAP1, FBXL5, TCEA1, ID4, DACH1, TNFAIP8, MID1IP1, NBPF10, MMP12, TGFBR3, ARHGEF2, BMP7, PTGER4, MINPP1, TMEM158, ALDH3A2, RBM38, PCP4, LAMP3,
OLIG2, MAOB, CSAD, ZBTB20, ALDH3A1, KCND3, SEPHS2, KANK1, CA2, EIF4G1, CELSR2, PTGIS, ACAP2, TUBGCP3, TERF1, APBB2, GPM6A, TMEM176A, SLC4A1, LAMP5, GATAD1, BAZ2B, ADAM28, ALAS2, PDZK1IP1,
PRKCSH, GSDMB, ARID4B, MPZL2, CUEDC1, MEIS2, PTGS2, CLCA1, PRKAR1A, SNAI2, CA12, TLE2, CYTIP, CADM1, RBM15, SLC7A11, MMP7, FRY, ZNF768, SLC6A14, TP63, GDF15, UCP2, CPT1A, TFF1,
GPX2, GCLC, TCN1, PDGFC, CTCF, MAP7, TIMP4, PPM1B, FRAT2, XYLT1, TACSTD2, ARHGEF10L, PTBP3, ALDH8A1, ROBO1, KEAP1, PRAME, CALB1, LGR5, NDRG2, OSR2, MAOA, LSM5, LDHB, AUTS2,
C4BPA, GAREM1, E2F2, TNKS2, STK26, GSTZ1, TFF3, TRIM58, DPYSL3, PBX1, POMZP3, OSBPL11, EGFL6, EPB42, HIRA, KRT14, AGR2, CHST2, FAT1, IGFBP2, IL20RA, RPS6KA2, CACNA1A, CASP7, INSR,
NOTCH2, NANOG, GRIA2, EIF5, ENPEP, USP22, IL1R1, CDC20, LCN2, ST18, DIPK1A, ID1, SP3, AURKA, ACP2, FXYD3, BAG5, KPNA2, USP1, RRBP1, CIRBP, MME, EHF, GMPR, C2CD5,
MYBL1, PDZK1, NCAM1, CACNA2D2, RGS13, TYMS, FAM169A, ELF3, ASF1B, PRPF4, IDH1, FEZ1, CBS, DNMT1, SERPINB4, RCN1, TSPAN5, TPD52L1, PTHLH, RUNX3, PHF3, ROCK1, FAM117A, GLDC, COL1A2,
TCEAL2, RAD23B, GZMB, IMPA2, HMGCS1, JUND, STK10, DMBT1, JAG1, IFI16, NCOA2, DEFA5, FGFR3, SOS2, BTG2, SLC24A3, NBL1, HECA, VDR, RCOR1, RNF19B, PDZRN4, ERBB4, PLCB1, FEN1,
PPP2R5C, API5, CDK17, MCM7, SERINC5, PLOD2, PPP4R1, ADGRG2, YTHDF1, NEDD9, MED24, CEP57, FAXDC2, ANP32E, JAK1, NCAN, OLFM4, TMEM176B, SDC4, PPP1R13B

Down-regulated or lower (246):
ACAT1, ACLY, ACTA1, ACTC1, ADSL, AIF1, AKR1B1, ANXA6, AP1S2, APH1A, APOC1, ARHGAP15, ARHGAP29, ARHGDIB, ASS1, ATP2A1, ATP5F1C, ATRAID, BIN1, C1QBP, CALD1, CALML5, CAP2, CASP2, CCL2,
CD40, CD52, CD99, CETN2, CHI3L2, CHIC2, CKM, CLEC2B, CLU, CNIH3, CNIH4, CNN3, CNPY3, CNTNAP2, COG7, COL4A1, COMMD10, COMMD3, COX5B, COX6A1, COX7A2, COX7A2L, COX7B, CRIP2, CST6,
CTSK, CUL2, CXCL12, CYB5A, CYB5R1, CYBA, CYP1A1, CYP1B1, CYTL1, DAD1, DHRS2, DLK1, DUSP3, ECM1, EIF2S3, EIF5A, EMP3, ENO2, ENO3, ETFA, EVI2A, FABP4, FABP5, FABP7, FAM216A,
FCMR, FGFR4, FN1, FRZB, G0S2, GAP43, GATC, GLIPR1, GPC3, GPI, GPN3, GPX1, GREM1, GTF3A, GULP1, HAND1, HMGA2, HPCAL1, HPRT1, HSBP1, HSPA4, HSPA8, IARS2, ICAM2, IDH2,
IFI27, IFI6, IFITM1, IFITM3, IKZF1, IL1B, IL6, ISG15, ITGAE, ITGB1BP1, JAM2, KRT7, KRT81, L1CAM, LAMC1, LAPTM5, LCP1, LDB3, LIMCH1, LITAF, LOXL2, LRRN3, LYRM4, MAB21L2, MAFB,
MAL, MAPKAPK3, MCAM, METRN, MGMT, MLF1, MLLT11, MMP11, MRPL24, MRPL33, MRPL42, MRPL57, MXRA7, MXRA8, MYBPC1, MYBPC2, MYL1, MYL9, MYO1B, MYOT, NDUFB3, NEFM, NFATC3, NGRN, NR1H2,
NRP1, NSDHL, NUAK1, NUTF2, NVL, OLFM1, OLFML2A, OXA1L, P2RX5, P4HTM, PALMD, PAPSS2, PDK4, PDSS1, PGC, PLEKHM1, PLS3, PLSCR3, PNO1, POLR1D, POLR2L, PRDX3, PRMT1, PRPS1, PSMA6,
PSMD4, PTER, PUDP, PXMP2, RAB31, RAB5C, RAC2, RARA, RBBP4, RBX1, RCBTB2, RGS4, RPA3, RRAS, RTL8C, S100A7, SAMD4A, SCGB1D2, SCGB2A2, SDC1, SDC2, SELENOW, SERHL2, SERPINA1, SH3BGR,
SIGLEC15, SLC35F2, SLCO4A1, SLIT2, SLN, SMU1, SMYD2, SNRNP40, SNRPF, SPINK1, SPP1, SPRY2, SPRY4, SSR3, STAB1, TAGLN, TAGLN2, TEK, TGFBI, THBS1, TIMM8B, TIMP3, TLE1, TM4SF1, TMEM160,
TNNC1, TNNC2, TNNI1, TNNI2, TNNT1, TOMM22, TPM3, TRIB2, TSPAN4, TSPAN7, TTN, UBE2E1, UBE2M, UGP2, UGT2B28, USP7, VAMP5, VAMP8, VAT1, VIM, ZNF586
